# Okadaic-Acid

Organism: Homo sapiens
Source: Enrichr library LINCS L1000 Chem Pert Consensus Sigs
Set type: genes differentially expressed after treatment with a drug or compound
Resource: https://maayanlab.cloud/sigcom-lincs/#/Download

Up-regulated or higher (246):
A2M, ADAMTS1, ADM, ALAS1, ALDH1A1, AMIGO2, APOD, APOLD1, ATAD2, ATF3, BAMBI, BAZ1A, BAZ2B, BCHE, BRD2, BTG1, BTG2, C1QA, CA2, CALML5, CBR3, CCL19, CCL4, CCN1, CCN2,
CCNE2, CCNL1, CD40, CD55, CD69, CD83, CDC25A, CDKN1A, CDKN2AIP, CEACAM6, CEBPA, CEMIP2, CENPU, CFAP20, CHD1, CITED2, CKB, CKS2, CLDN4, CNOT4, CRYBG1, CTH, CTSZ, CXCL1, CXCL11,
CXCL13, CXCL2, CXCL3, CXCL9, CXCR4, CYP27B1, DDIT4, DDX3X, DDX5, DLC1, DLX2, DUSP1, DUSP2, DUSP5, E2F8, EDN1, EFNA1, EGR1, EGR2, EGR3, ELANE, ENOSF1, EPHX1, ETS2, EZH2,
FAM53C, FOS, FOSB, FOSL1, FOXC1, FZD7, GADD45A, GADD45B, GADD45G, GAPDH, GATA2, GCH1, GEM, GJA1, GLA, GPRC5A, GRB14, HBEGF, HEPH, HERPUD1, HES1, HEY1, HMGCS1, HSPA2, ICAM1,
ID1, ID2, ID3, IER2, IER3, IER5, IFI44, IFRD1, IL6, ING3, INPP4B, INSIG1, IP6K2, ITGB4, IVNS1ABP, JCHAIN, JUN, JUNB, JUND, KDM3A, KDM5B, KDM6A, KDM6B, KIF23, KLF10,
KLF2, KLF4, KLF6, KLHL21, KRT14, KRT5, LDLR, LGALS3BP, LGMN, LIPG, LMNA, LMO3, LTF, MAFF, MAP3K8, MARCKSL1, MAT2A, MCL1, MGP, MKNK2, MMP1, MMP8, MPO, MS4A3, MYC,
NEFM, NFKBIA, NKTR, NPY1R, NR4A1, NR4A2, NR4A3, NXF1, OSR2, PAPSS2, PDGFA, PELI1, PER1, PFKFB3, PHLDA1, PHLDA2, PIK3R3, PIP5K1B, PLAUR, PLCB4, PMAIP1, PNISR, PNP, PPP1R15A, PRR15L,
PTBP2, PTCH1, PTGER4, PTGS2, REL, RGCC, RGS1, RGS16, RGS2, RHOB, RND1, RPL10, RSRP1, RUNX3, S100A7, S100P, SAT1, SCML1, SELE, SELENBP1, SERPINA1, SERTAD3, SFN, SFTPD, SGK1,
SH3BGRL, SHCBP1, SIK1, SLC20A1, SLC24A3, SLC35D1, SLC38A2, SLPI, SMAD7, SMURF1, SOCS3, SORL1, SOX4, SOX9, SPAG9, SREBF1, SRSF5, SRSF7, STIL, STK26, TACSTD2, TENT5A, TENT5C, TFRC, TGIF1,
THBS1, TIPARP, TJP2, TNFAIP3, TOB1, TOB2, TPSAB1, TPSB2, TRIB1, TSC22D1, TSC22D3, TSPYL2, TUBB2A, VAMP8, VGLL4, ZC3H12A, ZFAND5, ZFP36, ZFP36L1, ZFP36L2, ZNF331

Down-regulated or lower (239):
ABHD10, ABHD4, ACKR3, ADO, AGT, AK4, AKR1B1, AKR1B10, AKR1C3, ALB, ALDH3A1, AMMECR1, ANAPC13, ANKRD46, ARCN1, ARHGEF2, ARL1, ARL4C, ASNS, ASRGL1, ATP13A3, ATP6V1D, BACE1, BANP, BCL2,
BIN1, C1QTNF3, C1R, C1S, CA12, CAMK1, CAP2, CASP1, CCDC6, CCND3, CCR1, CD1E, CD300A, CD52, CDK1, CDK14, CDKN1B, CFB, CHI3L1, CITED1, CLDN10, CLEC2B, CLGN, CLTA, CLTB,
COL6A1, CP, CPB1, CPD, CSNK2B, CX3CR1, CXCL5, DCAF10, DERL2, DNAJC12, DOK5, DPAGT1, DUSP11, EAF2, EGFR, EIF4EBP1, EIF5A, EIF6, ELK3, ELOVL5, ENOPH1, ERAP2, EVI2A, EXOSC4, EYA2,
FADD, FAM3C, FCER1A, FEM1B, FGA, FGB, FGG, FLOT1, FZD1, G0S2, GGH, GLRX2, GLTP, GNPDA1, GOLT1B, GPC3, GPX3, GRB10, GREM1, GYG1, HLA-DQA1, HLA-DRB1, HMGA1, HMGCR, HMGN4,
HMOX1, HSPH1, ICAM3, IFI16, IGF1R, IKZF1, INPP1, KCNJ2, KDM5D, KIAA0753, KLHL9, KRT10, KRT13, KRT7, KYNU, LARP6, LMO2, LONP1, LOXL2, LPAR1, LPCAT1, LTB, LY6E, MAP2K1, MAPKAPK3,
MBP, MDK, MFF, MMD, MME, MORC4, MOSPD1, MRFAP1L1, MRPL12, MRPL3, MRPS35, MSRB1, MUC16, MUC4, MXRA5, MXRA7, MYCL, NAV2, NDUFAF3, NDUFB5, NDUFS8, NELFE, NLGN4X, NPC1, NPRL2,
NR3C1, NRCAM, OLFML2A, OPHN1, OPN3, ORC5, OSMR, P4HA2, PDE4DIP, PDLIM4, PEA15, PEX19, PFDN2, PGK1, PITX1, PLAT, PLGRKT, PLIN2, PLOD2, PODXL, PPID, PPP1R11, PRUNE2, PSAT1, PSMD10,
PSMD3, PTBP3, PTGES, PTGIS, PTPRM, PTPRN2, QDPR, RAB5IF, RBP1, RGS17, RIOX2, RPS4Y1, RRAS2, SCG2, SEL1L, SEL1L3, SERP1, SERPINE2, SLC22A5, SLC2A5, SLC30A9, SLC38A1, SLC5A6, SMAD3, SPATS2L,
SPRED2, SRD5A1, SRM, SRPRB, SRPX2, SST, SYNE2, TAF10, TCEA1, TERF2, TFF1, TFPI2, TGFBI, THAP12, THYN1, TMED10, TMED7, TMEM223, TMEM33, TMEM38B, TMPRSS3, TOP2A, TOPBP1, TPD52, TRIB3,
TRIM16, TRIM68, TSPAN6, TYRP1, UBE2E3, UBE2G1, UCHL1, UCP2, VPS72, XPOT, YTHDF1, YWHAB, ZBTB18, ZNF593
